Organism: Homo sapiens
Source: Enrichr library LINCS L1000 Chem Pert
Set type: genes differentially expressed after treatment with a drug or compound
Resource: https://clue.io/

Up-regulated or higher (21):
H2BC5, INPP1, PMAIP1, NCF2, ZMAT3, TRIM22, FAS, DDX10, H2BC12L, SESN1, RPS27L, SOCS1, H2BC12, MAGEA6, DDB2, GADD45A, FDXR, CDKN1A, H2AC6, ATF3, MAGEA3

Down-regulated or lower (13):
- IRX5 (iroquois homeobox 5)
- APOD (apolipoprotein D)
- TSPAN13 (tetraspanin 13)
- HOXC6 (homeobox C6)
- TNC (tenascin C)
- ATP1A1 (ATPase Na+/K+ transporting subunit alpha 1)
- EPHA3 (EPH receptor A3)
- BDH1 (3-hydroxybutyrate dehydrogenase 1)
- CCNA2 (cyclin A2)
- MCM6 (minichromosome maintenance complex component 6)
- IFI16 (interferon gamma inducible protein 16)
- CXCL14 (C-X-C motif chemokine ligand 14)
- VRK1 (VRK serine/threonine kinase 1)

Gene set: LJP008 A549 24H-LY2603618-3.33
